LJP006 HS578T 3H-PF-562271-3.33
Homo sapiens, Enrichr library LINCS L1000 Chem Pert

Set type: genes differentially expressed after treatment with a drug or compound
Resource: https://clue.io/

Up-regulated or higher (56):
DCN, CLDN1, SPR, ENPP2, TUSC3, ANOS1, BHLHE40, PCP4, ASNS, PRAME, FHL1, NMU, ODC1, EEF1A2, CTTN, CAMP, APLP2, FLRT2, ID1, SCD, CST3, NEFH, IFI6, NFIL3, MEF2C,
KCNJ15, MMP9, MSLN, PROM1, OLFM4, MYO5C, SLC1A1, ADGRA3, BLNK, FOLR1, FKBP14, ACKR3, SCNN1A, APOA1, DEFA4, S100P, DMTF1, TSPAN13, BID, LMO3, GREB1, ADA, GRB14, GPM6A, WASF3,
QPCT, RAB27A, GPR37, S100A12, GULP1, TNNT1

Down-regulated or lower (51):
ANXA1, ARHGDIB, AURKA, AURKB, AZGP1, C1QA, C1QB, CBR3, CCL4, CCNE2, CCNF, CD69, CRIM1, CRISP3, CRYBG1, CTSZ, CXCL10, DHRS2, EGR2, EIF5, ETV5, FAR2, FZD7, GADD45B, GBP1,
GSTA4, GTPBP8, IFI16, IGHM, IRS2, KRT1, KRT15, LYPD1, MAFB, MARCKS, NIBAN1, NUP62, PDHX, PIP, PLAAT4, POSTN, PRKCA, PSRC1, PTN, STAB1, SULF1, TBC1D31, TFAP2A, TLR4, WEE1,
ZBTB16
